Organism: Homo sapiens
Source: CM4AI KOLF21J CRISPRi Gene Perturbation Atlas, Harmonizome

Up-regulated genes (239):
PKDREJ, SPDEF, TPTE, FBXL8, HDAC11, FLRT3, MORN5, ZNF99, CFAP91, DEGS1, MOG, ELOVL3, CACNA1C, CHCHD10, SLC9A3, IKBIP, MNX1, SPACA3, MYPN, ARL13A, LOC124904542, UBXN10, RGL2, DCTN4, ZNF385D,
TEX38, CFAP20DC, INO80D, AK5, PITX3, DMBX1, GJB1, ALLC, TRIM7, GDF9, IHO1, NOTCH2NLB, EMP2, NUTM2D, GRAPL, LZTS1, FLNA, HAMP, SLC39A5, CATIP, GPRC5D, MYH13, SLC36A2, ROM1, CAMK2B,
PRB1, CD80, SPI1, RPUSD3, CHP1, GPBAR1, FNDC10, BCL2L15, PLCXD3, LRTM3, ZNF133, LY6G5C, PCDHA7, FREY1, PLET1, TEX12, CORO1C, FNDC8, CELA3B, RBMX2, SOX18, NPIPA7, ESR1, SULT1C4, ABCD2,
CLDN22, BARX2, ARHGEF15, TLR3, GALNT5, C3orf80, KLHL31, PNOC, GLCE, C3AR1, LVRN, CCNA1, IMPG1, PCDHGA2, ACP4, CHRNA10, DDX17, CAPN9, CYP7A1, MAPK11, DERPC, LY96, FOLR2, FAM131C, ADPRHL1,
CDSN, HTR4, CD1C, OR13G1, SLC9A2, CCR8, KLK12, ERVW-1, PSG9, C1orf159, ZNF726, CCHCR1, IFNA16, BORCS6, LORICRIN, SNX2, LAMP3, IL1R1, CXorf38, CNTNAP4, GFRA1, DDX4, MARCHF10, OOSP1, NXNL1,
ZNF556, SAMD15, REN, AHSG, CMIP, F8A3, EIF3CL, HYAL3, DBH, LOC124905976, RGR, ACBD4, TTLL13, NEK2, AKR1B15, CD6, CTAGE6, FNDC9, LOC112267897, DMRT1, SPACA9, PPEF2, LAMB4, TBC1D26, ACY3,
GP5, SULT6B1, CFHR4, ERICH6, FGF21, MLC1, DAGLA, PCDHGA12, PPP1R15B, ERCC6L, ARRDC4, PFKFB1, HKDC1, ARSD, HMX3, KCNS2, ARL5C, HLA-DMB, SEZ6, NOS2, PFN4, SLC40A1, TCAP, MAGEA11, ABCA13,
L3MBTL4, OR10G3, HMGN4, ANXA2R, OR10A6, HS6ST1, C19orf25, ABCA8, SLC22A9, MRPL42, TRIM55, ACKR5, BCL2A1, UNC13C, PALS1, CARD18, LGALS14, DCAF4L1, A3GALT2, RELN, GOLGA6A, ACTR3, RPL3L, C20orf202, ASCL5,
GOLGA8M, FETUB, NTRK2, CPLANE2, ZNF33B, TDRD6, ADRA2A, MRPL54, PPP1R14C, ETV3L, CDR2, SLC38A2, S100A1, FPR2, GNGT2, UPB1, H2BC17, RAD9B, SMLR1, MTNR1B, ENDOU, OR4D9, PTH1R, ABCC11, NUTM2F,
MED29, C6orf163, TMIGD1, SLC25A36, SLC52A2, SLC36A3, UCP1, CYP2W1, LTA, TNFSF15, NLRP11, ARL5B, SOFU1, BTNL3

Silenced gene: SLC25A39
